# BRD-K76437403

Organism: Homo sapiens
Source: Harmonizome dataset LINCS L1000 CMAP Chemical Perturbation Consensus Signatures
Set type: small molecule perturbation
Association: gene-small molecule associations by differential expression of gene following small molecule perturbation
Measurement: gene expression by L1000 assay

Increased expression (294):
SYNGR3, TIMELESS, CLTC, FRS2, ANK1, PTPN22, TRAPPC10, PAK1, CALCB, KIAA0319, DNAJA3, ACHE, AVIL, CNNM4, SLCO4C1, ARHGAP44, FBXW11, KCNS3, GAGE1, PROSER1, H2AZ2, CADM3, CADPS, AGTPBP1, PTGS2,
CAMTA1, SLC36A1, NEFM, NXPE3, NGFR, CALCA, DSE, NEFH, SEZ6L2, CNTNAP2, KCNH2, ADCY9, ANKRD34C, DNMT1, ABCA2, ZZEF1, FGF13, PPM1H, EPN3, SLC16A7, INPP4A, RPL13P5, TBC1D9, HEATR6, RET,
MAP2K4, PCGF3, SNAP91, KCNJ12, POLR2I, EN2, CASQ1, SLC17A6, GNG3, OTULINL, HSPB8, CORO2A, L1CAM, CSF3R, TAC1, SCN9A, SMUG1, FADS1, ARID3A, CCZ1B, TMEM63A, GTPBP2, CREBZF, ASPA, ATP8A2,
CHAF1A, CLN8, PARD6B, RAP1GAP2, TGFA, OLFM1, PNMA2, ZNF257, PRRG4, ADAM23, SERPINB10, RAB5B, RALYL, BASP1, MGRN1, UXS1, SRCAP, ITGA8, CIT, SH3GL2, SLC22A4, PLBD1, NIBAN1, NDNF, NELFA,
SPINT1, TBC1D30, XPO4, GALNT14, DENND1A, GSE1, TTLL7, OGDHL, RYR1, PPIF, ANAPC13, MAEA, CLSTN2, AP3D1, ZNF354A, ATP1A3, CACNA2D2, MYBL1, EPHA7, SV2C, DLG2, RNF128, DYNC1H1, RNF4, INA,
KBTBD11, FLRT3, CDH18, RADX, GFRA1, BACH1, SCN11A, GPR63, CTBP1, ZNF675, GABRG2, ADGRG3, HBD, COCH, FGL2, RAB6B, SHMT1, CDC14B, SPANXD, NRXN3, PRUNE2, ZNF273, MDH2, TUBBP5, PLEKHB2,
PTGDR, UQCRH, NFE2, BCL2L14, PRKAR2B, TIMCC, CEP295, ENTREP2, TSFM, LCP1, DRAP1, GAK, MIS18BP1, SMG1, LTB4R, MSRB1, PCLO, CUX1, SNX10, FLII, ALPK1, PTPN3, DNAJC6, ZNF783, TANC2,
HACD1, TPTE, DOCK10, CST7, SLC22A5, STC2, MAP3K9, MAP3K8, STEAP3, RCOR3, KMT5A, TNFSF13B, NAP1L2, IRAK3, TRIM58, KCNAB2, POFUT2, OBSL1, ST8SIA5, SACS, TMX2, AHCYL2, ATG16L1, MON2, FBXW12,
PGCKA1, IGFLR1, TLE5, PRDM13, SLC38A1, ZNF576, APOBEC3B, ANK3, NFE2L3, SACK1E, ELAVL2, CLEC16A, SNX24, SFTPD, MCM6, DIP2A, C11orf21, KIF2A, UGCG, FXR2, PRKY, ELAC2, ZNF141, SIM1, SIPA1L3,
INHA, NPC1L1, PRKCZ, PAFAH1B1, RND3, MFSD6, MNDA, MIR600HG, PDIA2, KLRF1, PAM16, GNAL, ZNF365, ABHD5, CSF2RA, AMPH, SOHLH2, HMBS, DCAF17, GALC, RNF44, AUNIP, CYP4B1, SYCP2, METTL16,
HHIPL2, TTBK2, DUSP26, TBC1D8, KL, KRABD4, SYNJ1, HERC2, TSPOAP1, HOXD13, PDE4A, AGK, LARP6, RNF41, AKAP6, DOP1B, MCM5, PHC3, TSPAN15, ELANE, BICD2, GLB1L2, MAGEA1, TENM3, CHML,
SFI1, PRMT8, MMP8, BEX1, BLVRB, SLC25A11, CTSG, PRR13, SFRP5, SULT4A1, AKAP10, AKR1C2, TSPYL5, TUBA1A, BEX3, PIK3CG, RPS27A, PSCA, PWAR5

Decreased expression (273):
ZDHHC6, SUZ12, ABCF1, PAICS, WASHC4, JAM2, IMPDH2, GMDS, DHX16, SNCAIP, ADGRL4, PALMD, UTP6, MPDZ, BCCIP, TIE1, MMRN1, SLC45A2, TTC23, GNL1, PODXL, LRRC32, FAM124B, NME7, TGFBR2,
PLSCR4, RHOT1, CD5, HSD17B8, SLC27A5, PEX12, BAAT, WAS, CDC42EP2, GOLPH3L, LRRN3, TTYH1, PRAMEF11, TNFSF12, CSNK2A2, CSN3, DRG1, MFGE8, ID4, LZTFL1, EFEMP1, HSD17B3, NOTCH4, SSR2, SLC1A2,
CDH5, PEX11B, VRK3, CALHM2, ROPN1B, NDP, ACSL5, TNFSF18, TGFB1I1, NCAN, FXR1, ROBO4, NELFE, BGN, VWF, EFCAB6, STAT5A, CYP7A1, PORCN, SFRP4, PSMF1, PPP1R11, CEP112, RABGAP1, TM4SF20,
MMRN2, S100A5, MYCT1, REN, CAMLG, ITPKB, ICAM2, OCA2, HYAL2, SHLD2, CEACAM1, OARD1, METTL25B, CALD1, TEK, SOX18, OLA1, EMP1, HCLS1, APOC2, OR1F1, ISG20, SCGB2A2, WWP2, NECAP2,
MEP1B, TMEM204, DYNC2LI1, CAMKMT, CTSZ, SMCP, PHF7, ABCG5, GBP2, RGCC, CLOCK, ANO1, ARL2BP, CCDC7, PLK3, PIK3C2G, EFNA1, NUP37, FZD8, FLT3LG, BIRC7, MGAT1, ZNF862, SLAMF1, CD83,
KCNC3, CPN2, NPM3, KLF12, DHRS1, ARL4A, IGF1, RAMP1, EXOC7, AATF, NR2E1, PARVA, PIK3C2A, THOC1, EPAS1, MFNG, APH1A, EIF3H, TIAL1, SLC12A2, NR2F1, KLK10, AVPR2, HOXA11, GGA1,
GABRP, RPL10L, PDCD1LG2, MYO1D, OPRPN, KLHL25, LRCH4, TM4SF4, COG5, DHX32, CD14, SCGB1D2, F13B, RHOG, SOX17, EMCN, RHO, COL3A1, DGCR11, ACTR5, CHRD, POGLUT1, CARTPT, TCF7L2, HEXA,
ISLR, PAMR1, DDX50, PRELP, SWAP70, ZNF606, ELP4, PHF10, MT2A, TCTN3, POM121L9P, SPRY1, PLSCR3, NPAS3, ECI2, PTGIR, IQGAP2, KCNF1, CEL, ARHGEF15, CCT3, PDLIM4, CAPZA2, BBIP1, APH1B,
RARRES2, GGT5, ASMT, GAPDHS, POLR2F, EBNA1BP2, ZIM2, NR0B2, MKRN3, EYA3, MCC, GIMAP5, ITPR2, RPS5, CALCRL, TMEM187, HNF4A, ADAMTS2, ERG, PDZRN3, TRPM1, SGK1, DNAJA4, CSNK2B, LAMB2,
TXNL1, ANKRD28, SMARCE1, DET1, MRTFB, OAS2, H2BC11, TRIM26, AKR1C4, TNN, NDUFAF1, SCRG1, MOSPD3, COPS2, OR1F2P, CCN2, SRP72, DAD1, EHMT2, FXYD6, IFT81, ACE, PART1, FABP4, G6PC1,
YIF1A, BMX, DDX52, GDF5, NFIB, CERS4, GIT1, NRTN, RIGI, GRIA3, ILF2, PTGDR2, TNFRSF10D, MT3, CCL7, GRHPR, REM1, TNFAIP1, FBN1, GJA4, BMP1, FAM114A2, PAPSS1
